Set: CPC012 HCC515 6H-BRD-K89626439-10.0
Species: Homo sapiens
Database: Enrichr library LINCS L1000 Chem Pert
Set type: genes differentially expressed after treatment with a drug or compound
Resource: https://clue.io/

Up-regulated or higher (71):
URI1 ATG13 MNAT1 C5 DGCR6L EIF3M NPAS2 ZNF132 CDH3 ZSCAN5A ISL1 PPIG EDA HNRNPH2 ABR NBR1 ZWINT KCND3 AGPAT2 CTSB ZWILCH SSBP2 CHRNG CSNK1G2 NPHP4
ERC2-IT1 ZSWIM1 MEIS3P1 CCT8 BIRC2 BBLN NCR3 EPS8L1 NR4A2 ACTN2 MAPKBP1 MT1G COPZ1 MYDGF ANKRD12 RETSAT ABCB6 CYLD CCNC CBLL1 DDX17 KIF2C PTMA ADRA2A DPM3
MAP2K2 FOXF1 TPI1 MTMR7 IKBKE PKP3 ESR1 FBP2 KRT5 FZD1 ADAM17 VCAN GTF2H3 ALDH18A1 TRIM13 CDH17 XK CGREF1 KRIT1 ARID4B CROCC

Down-regulated or lower (34):
PDK3, KRT31, ADM2, PDLIM4, ARHGDIA, EPHX2, AOX1, ARHGEF7, ACKR4, ING1, CLK4, ADAT1, CCDC40, ACTL8, ALDH6A1, CYP2A7, EIF5A, AFM, MOK, KCNJ12, INF2, PSMB5, IL15, NPR2, SCP2,
ERAP1, DIPK2B, TBP, ASMT, CLIP1, SGCB, QPCT, CDC14B, GALR2
